Organism: Homo sapiens
Source: Harmonizome dataset Carcinogenome Chemical Perturbation Carcinogenicity Signatures
Set type: small molecule perturbation
Association: gene-small molecule perturbation associations by differential expression of gene following small molecule perturbation
Measurement: gene expression by L1000 assay

Increased expression (19):
RPP38, INPP4B, ABCC5, PRR15L, CCL2, NFATC4, JADE2, GPER1, DENND2D, LOC122526780, CBR3, SMARCD2, E2F2, GNAI1, VAV3, POLE2, CIAO3, CSK, CEP57

Decreased expression (23):
- PCCB (propionyl-CoA carboxylase subunit beta)
- VAT1 (vesicle amine transport 1)
- CCNB2 (cyclin B2)
- MRPS2 (mitochondrial ribosomal protein S2)
- HERPUD1 (homocysteine inducible ER protein with ubiquitin like domain 1)
- RAI14 (retinoic acid induced 14)
- SLC7A5 (solute carrier family 7 member 5)
- TLCD3A (TLC domain containing 3A)
- CD320 (CD320 molecule)
- PPP2R3C (protein phosphatase 2 regulatory subunit B''gamma)
- ZNF586 (zinc finger protein 586)
- MAP7 (microtubule associated protein 7)
- PCNA (proliferating cell nuclear antigen)
- GOLT1B (golgi transport 1B)
- GNAS (GNAS complex locus)
- YME1L1 (YME1 like 1 ATPase)
- PLEKHJ1 (pleckstrin homology domain containing J1)
- TARBP1 (tRNA guanosine 2 -O-methyltransferase TARBP1)
- IARS2 (isoleucyl-tRNA synthetase 2, mitochondrial)
- MAP4K4 (mitogen-activated protein kinase kinase kinase kinase 4)
- ZNF551 (zinc finger protein 551)
- EIF5 (eukaryotic translation initiation factor 5)
- CTSD (cathepsin D)

Gene set: CRCGN012_HEPG2_24H:E03
iq 5.25 um perturbation at 24 h in HEPG2 (Carcinogenome)
